CRCGN017_MCF10A.WT.HP_24H:I05
Homo sapiens, Harmonizome dataset Carcinogenome Chemical Perturbation Carcinogenicity Signatures

isoniazid 33.43 um perturbation at 24 h in MCF10A.WT.HP (Carcinogenome)

Set type: small molecule perturbation
Association: gene-small molecule perturbation associations by differential expression of gene following small molecule perturbation
Measurement: gene expression by L1000 assay

Increased expression (42):
SPAG4, SLC37A4, PTGS2, COMP, FIS1, RRS1, ANO1, PRAF2, PPP1R13B, ST3GAL5, TSEN2, MAMLD1, ABCC5, ID2, EAPP, EPM2AIP1, KIF5C, IDE, F2R, OLFML2B, MED4, EGLN1, MYLK, CD302, ACAA1,
PRKCH, LYN, DCUN1D4, NOSIP, ILKAP, ANO10, AGR2, HBA1, IGF2BP2, PLP1, MAP7, WDR7, CERK, CST7, ZNF430, COQ8A, CNRIP1

Decreased expression (46):
GDF15, KIF20A, DNAJA3, KRT14, PMM2, DSG2, TM9SF3, ACOT9, ARID4B, MRPS2, DNM1L, C2CD5, CCNB1, RPIA, MSMO1, VAT1, NPDC1, CAB39, HSPA8, CD81, AKR7A2, HS2ST1, ATP6V1D, NMRK2, TXNDC9,
AKR7A3, MSN, NSDHL, TARBP1, POLR2I, YARS2, PRPF4, VTI1B, TBCE, CDC45, APOO, HEXB, PFN1, PRSS23, FAM13B, PLD3, ERBB2, CXCL3, GCC2, PLK1, G3BP1
